tretinoin homo sapiens gpl6244 gds4180 chdir (part 1 of 3)
Homo sapiens, Enrichr library Drug Perturbations from GEO 2014

Study: GDS4180
Set type: genes differentially expressed after treatment with a drug or compound
Resource: http://www.ncbi.nlm.nih.gov/geo/

Up-regulated or higher (7671):
GOLGA4, ROMO1, MRPL28, AP2B1, B3GNT9, TSTD2, PDCD2L, NTAQ1, ACTR5, EBPL, MIF, FREM3, PRKCZ, SAGE1, SAMTOR, RAB15, RGPD2, TM9SF2, CHR6-107454350, PRMT5, SYS1-DBNDD2, ZNF121, CHR15-80282948, ZNF250, SAMM50,
H2AC6, CHR14-92270316, XRN1, CHR12-51050857, CHR7-153108196, RCL1, GEMIN2, ZNF738, LOC646743, CCNJL, SNRNP40, CATSPER3, OXTR, CHR17-38399569, CHR15-59633619, ZNF716, FANCD2, EOLA2, LOC652276, COL26A1, DLG2, NUP188, LRIF1, CHR3-139303287, ZNF527,
TMEM160, SGF29, PWP1, RPP38, GCM2, HSP90B3P, CHR2-231998369, SETD2, LOC100132005, ICE2, MOB4, CSNK1G2, TUBB4A, C7orf57, SNRPE, CHR2-203066432, CHR15-98015481, NLN, CHR5-54480851, GNL3, MDH1B, CHR2-86387189, MAP2K5, HS3ST3A1, C4orf36,
SEC14L1P1, POP7, CHR1-40347350, DHX30, CELF2, SEL1L, PHEX, LIPT2, SNORD4A, MAPK8, GMCL1, CHR16-74497886, DPM1, IRX5, HSPA1B, IGSF3, GOSR1, BBS9, CHRX-41998783, RBM14, HORMAD1, MRPS7, OR7E19P, XRCC1, OTULIN,
RNFT1, GRB10, CHR1-148767102, RET, RIOK2, IFT56, IL20, VANGL1, STPG4, RPL8, SLC35D4, EPB41, HAL, APOOL, SUMF2, KLHL11, NEMP2, CHR8-140120796, MED26, AK000130, RER1, RBBP5, WDR25, CLDN12, WDR3,
CHR3-51645573, PALS1, FNBP4, LOC100289656, PCCA, OR10G3, CHR17-39624398, SNX5, FNBP1L, GARS1, CHR1-150573083, SNORD46, DPY19L4, CFAP97, PCBD1, MIR943, ICOSLG, BMPR2, PGP, ST3GAL4, TIAL1, CEP120, RASGRF1, DCUN1D3, AUP1,
MOB1B, KRT81, CHR1-227695276, DPH7, DSCR9, CHR2-129108484, ADGRA1, CHR16-2730872, CHR5-55296449, UBA6, SRRD, CHR1-224367469, LRP4, MT1F, PCNX1, SMARCC1, CHR8-99153530, GMPPA, VPREB3, TBC1D19, CHR1-50965529, CHR6-134604329, CHR2-63849965, ATRN, EHBP1,
RMDN2, ST3GAL1, DEGS1, CHR19-34787653, CHR7-23520827, PER1, MYD88, CHR17-46274148, TEX36, CCDC3, TP53I11, ARSI, PES1, PLEC, PCTP, UTP11, ZNF90, AP3S1, CHR18-23879219, PRMT9, OR51T1, CFLAR, FAM8A1, ZNF275, CHR9-102865121,
CHR15-22333195, CD48, CHR16-20795933, RYK, OTUD6B, CELSR1, KLHL8, SEPTIN6, AF174394, SHISA2, CHR12-104947221, OC90, CMAHP, CHR16-15009413, DNAJA3, POLR1A, MLEC, BRWD1, LINC00242, CAPN7, RGS16, ANKRD36B, CHR7-79283532, CEPT1, LRRC8B,
TGOLN2, MATCAP2, AK023600, LIPJ, OR2A9P, ZNF384, CHR16-23453242, TUBB3, ATG10, USP15, VPS13D, UHRF2, H3C8, ANKRD27, CHR19-23780049, COIL, MED23, RNF130, EIF4E3, BRPF3, CHR7-94905985, ZGRF1, C19orf48P, MAP3K5, KRABD4,
GPN3, CHR15-90257569, TIGD1, PSMD1, CHR9-116018325, CHR14-74641456, LRP8, AF194537, CHR1-246628353, CHR12-40213685, MT1L, KMT2E, CHR4-74877593, RNPC3, FASTKD2, SREK1IP1, HINFP, PLP2, CST3, CHR6-3177701, PSMG4, WASL, TOMM20L, CHR3-54101014, IGLV6-57,
SCOC, PA2G4, HLCS, LNPK, SCYL2, CHR19-33353998, ANXA7, CHR5-138348130, GFRA2, LOC100129033, GDPD3, EZR, USP37, RRS1, UBE2Q1, DPY19L2P2, SNORD14E, GATC, TMEM258, AK090675, CHR6-15315257, PTPRE, CORO1C, HYMAI, UPF2,
CHR4-73969647, CHR2-101126077, CHR2-190618283, CHR14-23226037, ZDHHC14, PLAC8, RAB3GAP2, APBB1, MLLT10, TCN1, TTLL5, CDK12, PODNL1, CHRX-55609265, ERCC6L2, CHR4-120355263, SBF2, C19orf44, SIGLEC6, RESF1, CHR10-75281117, GORAB, BDKRB1, ZNF394, PGAM5,
GRK5, CHR3-177342197, JPT1, CHR11-10747549, CHR7-65279762, CHR4-103780653, INTS3, ADCY9, MRC2, TRIM37, OR6S1, LOC128322, AGTR2, ORM2, AMBRA1, FDXACB1, BAGE2, PINK1, PTPN12, DIAPH2, ZFR, SRRM4, POLR2K, MMP3, ERO1A,
CHR2-62155827, ARMC1, VPS26A, SERPINF1, NUPR1, RAD51C, METTL22, TENT4A, RBM23, SNX29, ALYREF, ZNF232, HRH1, CPQ, TMCC1, ZNF292, KIAA1328, ABCB10, CHR3-23655254, NRM, PKNOX1, ANKRD46, CHR1-146551426, INTS6, CCAR1,
MACROD2, PSMA1, DBF4, ITPKA, ZNF875, TPM4, C6orf163, ZIC5, VAPB, QRSL1, CHR14-97104851, CHR12-53157677, MED19, PALM2AKAP2, C1orf74, EHMT1, CHRX-95278648, CHRX-32224288, SLC16A2, OR1F2P, CHR3-75420409, TRIM33, APOO, FKBP1A, CHR16-34292628,
C8orf48, IKBKE, CFAP263, CCDC91, MED8, SMIM24, USP14, MTUS1, PNPT1, LOC728323, UBE3A, TMEM25, ING3, CHR13-21612806, HCFC1, OR6B2, CSTB, PLA2G4D, KIAA0825, TNKS, CHR1-147735907, CHR6-31807541, SYNCRIP, MORC4, AP5S1,
BLTP1, SMC5, CEP85L, LOC286359, BDH2, WLS, CHR10-75038926, ABTB2, ALPG, AF370400, SNAP29, CHR3-178811795, CHR2-206219025, LTB, PSENEN, ZNF587, ANKS6, NTPCR, SPATA31F2P, RUMY1, SLC19A1, LCLAT1, YRDC, FBRS, ADGRL1,
CHR1-111584545, ZNF718, TGFB2, PPA2, ARSK, CHR9-93505620, STARD3NL, NSRP1, LIF, ACER3, MAB21L3, FOXA1, ADGRA2, ZNF367, CCDC42, CHR7-36377387, LOC100130428, SRP72, RHEB, ACOX2, CHR5-37620190, CHR2-165715056, STARD7, EIF3F, ARAP2,
CASP2, CD44, ANKRD13C, CNIH3, KBTBD6, SLC26A2, TM6SF1, AK098731, AF118077, CHR14-19891444, TIGAR, AK091409, UNG, CELF1, H3P6, AAR2, CHR15-58996353, CHR6-117381963, DLG4, LOC285847, BUB1, ZNF583, KCND2, CHR6-25141656, NAB2,
NEB, TARS3, NOP14, CHR9-45563567, TEX56P, ZNF107, CHR17-6110589, OPN1LW, CHR1-159148352, RALA, RMND5A, AF289601, ALG5, LOXL2, ATP8B4, EIF4A3, CD8A, SDHB, CHR7-66356278, HYAL2, PGAP1, CHR20-55050800, WDR12, TACC1, FAM120C,
CHR11-47748544, CHR2-233543773, ANKRD40, KIF9, LIX1L, KANSL2, KIAA0753, SKA2, TGIF2, GPR21, SPECC1L, CASQ2, LOC100129112, ZBTB9, DERL1, TRMT44, ANXA1, LY75-CD302, APTX, LINC01551, CHR2-173020846, C1orf21, PDE8A, HADHB, CHR14-73396638,
C10orf53, FREM2, ENKUR, POLR3D, KAT5, LOC389834, EPB41L5, CHRY-19671769, MGST1, CHR7-4850920, CHR8-95918347, ADSS2, CHR6-74103736, ANKRD20A4P, ZNF706, CHR16-11368090, C5orf24, CHRY-27533232, FLJ45079, DEPDC7, CP, ZFAND2B, ATG4C, PACRG, GPR3,
NXT2, CHR1-228823574, AOAH, CHR5-31832619, ACVR1B, RANBP3L, USP9X, SNORA37, SAA1, CHR10-124931395, NSD2, RHOH, CLNS1A, USP25, HSD17B7P2, TMEM35B, TIMM17A, HINT2, H2AC17, HSPB7, MAP3K2, AF090909, NAA16, LCORL, METTL21C,
MTERF4, LLPH, LRRCC1, ARID2, CHR12-48479204, SNAPC3, MALT1, COG7, LOC283693, BAZ1A, SRD5A3, PRDM4, FBN2, CHR11-74679337, CHR10-32345765, H3C12, HBS1L, PDCL3, TAF12, RAB12, CFAP20, CBX5, TMEM170A, RPL23AP82, TBC1D24,
YLPM1, AMMECR1, GRK7, PRR4, PJA1, TRIM24, CHR7-33217455, ARMH3, CHR7-56469865, CLVS1, CCNT1, CHR11-13929133, PTGR3, ZNF426, STRADB, CHR14-52230654, AB072904, PLAA, STX2, ZNF22-AS1, ERICH1, CHR7-29952248, HECTD3, LRRC42, ADNP2,
OLIG3, CGAS, MYSM1, DCAKD, CDRT15P3, DERL2, CCT5, CHR7-141504839, ACBD7, CHR9-94907468, PDE12, DEFB1, LOC100127886, PPM1D, TBCE, CERS2, CRY2, CERS4, METTL25, CD99L2, TFDP1, POLR1H, VAX2, TTC13, ZFPL1,
NACA2, SEPTIN2, TMEM115, FBXL13, RGMB, EZH2, TGIF1, CTSW, IQCB1, PPP4R1, EPM2AIP1, RCC2, C1orf52, BOLA2B, GOLIM4, NCOR1P1, PIK3R1, ZNF518A, ASF1A, ZNF800, CPSF4, PDE7A, RNF25, DHX36, NACC1,
CDK6, TXNL1, OIT3, TMEM68, SLC9A6, WNT3, SLX4IP, JOSD1, ZNF436-AS1, LPCAT1, LOC157740, CHR9-5099403, CHR11-67490793, CHR15-64945186, PSME3, GSAP, CHR2-120629160, TNP2, POLD2, PGAP6, CHR4-92185917, THAP5, CHR8-13017786, MOSMO, CHR16-58233733,
SHISA5, SOCS4, DNAJC1, WDR74, CHR7-66015678, CHR9-19461304, TAS2R50, C18orf32, CYB561, SLC16A1, CHR3-142392757, ZMYM4, MRTFB, FLJ35816, RIMBP2, ANGPTL2, SLC45A4, ZXDC, COQ2, RNF26, SNORA54, CHR13-79963765, CHR7-115473427, ZNF280C, ATP1A3,
FGFR1, DNAAF9, EXOC7, MNS1, RAC1, PIGN, MIR555, CHR7-38407692, TARBP2, ZNF202, NEK3, AK024162, NUPR2, HMGB3, DTD1, DEFB132, STAM2, PPM1K, AK9, ANTXR1, OR52N1, CHR21-37630829, SOCS5, CHR1-17186765, ZMYM2,
EMID1, NAF1, LYRM7, MTCH2, TRMT10A, CHR11-71759038, SYNGR1, CHR9-114602214, RASA1, CEP41, RSPRY1, TSEN15, UNC45B, CFAP68, PYCR1, PMS2, DTL, EPHX4, ZNF709, AF130084, ERP27, RPP30, TNRC6A, AGPAT5, GSK3B,
SOCS2, DHRS11, H2BC4, HECTD4, MGC27345, SPRED1, ESCO2, RLIM, NABP2, PEG10, BC063894, SNORD58A, STAP1, PPIL1, RNF138, C9orf85, GLO1, CHR9-5890254, SGO2, CHRX-55210369, FLJ36840, PIP4K2B, CHR12-8003414, SCARNA12, NDUFS4,
CHR5-17354476, CHR5-78830775, SERP1, GPN2, TOP6BL, CHR8-75289026, SUPT6H, CDK2AP1, HPS4, TYW5, DEXI, AHDC1, TMEM120B, IFT25, LDLRAP1, FLJ11710, CCDC97, OR51B5, NOL10, EPHA1, CHRX-105669897, MASTL, POLR1HASP, SELENON, CHR12-93854602,
MFSD6, UBE3C, CCDC6, SIPA1L1, LOC654342, SARDH, TYMSOS, SNORD53, CHR13-90485761, CHR6-109340077, CTIF, METTL17, CES5A, PIN1P1, BCL11A, PRPS2, CHR2-131030051, SUMO2, ZFP90, ELP5, EFL1, LOC440894, ZNF611, DDX31, RSU1,
SKP1, ZBTB33, CHR1-151500431, FOXRED1, CHR10-79672301, CHR22-43595122, AK027257, CHR4-128990732, RNU6ATAC, ATG3, CHR2-60962870, PRSS2, ENOX2, BLZF1, MT1M, CEACAM19, FUOM, AKIP1, CHR2-120674986, CALM2, FASTKD3, CHR14-100049453, C4orf46, INTS14, CHR20-46121829,
WDSUB1, CHCT1, PRRX1, TMEM223, ANKRD39, OR52E8, BCL10, USO1, EFEMP2, CHRX-3559596, TNFRSF10A, REPS1, CHR4-83095804, CHR10-94094319, FLJ45721, OR5H2, APOBEC3A_B, CHR17-45634878, CHR2-198312575, BUD23, CHRX-26766475, CDC20, OIP5, CCL20, RABEPK,
VPS45, TTLL12, ILF2, ESYT2, TBCC, ERBIN, CNOT4, SMAD5, SPCS2, MMS22L, SMAD5-AS1, CHORDC1, RAD23B, CHR20-13970541, RBX1, SOCS6, GNA15, NRROS, TSSK2, ZNF761, GLMN, TRIP13, CHR6-115188140, ELP4, CHRX-48074077,
CHR15-43683918, YTHDC2, NUDT15, BIN1, ZYX, SCML1, CHR13-69283576, ZNF549, MAPK9, JPT2, EIF2AK3, CHST13, COQ5, NFKB1, RITA1, DDX20, CLIC1, RIDA, ACAD8, CHR13-94677852, SAR1A, ETV4, FAM171B, NIP7, STRN,
CLTA, MTMR10, CYP2R1, DPAGT1, CHR5-139399175, CHR6-150485822, KIAA0040, PBRM1, RHPN2, IL2RB, HUWE1, CHR6-76477875, FAM90A1, PSMG1, CHR4-41774120, RPGRIP1L, CHR20-5945294, RBPJ, SNORD116-22, ZNF826P, ZNF429, MRPL36, CHR15-41137740, TAPBPL, COG5,
PAK1IP1, LOC100271836, PHLPP1, AATF, GCSHP3, OR51G1, CHR3-169427558, LIMD1-AS1, QTRT2, SPIN4, HSD17B12, CUL5, TMEM121B, DOT1L, CDYL, PDS5A, CHR2-132229673, UBE2D4, AK027082, CCDC80, SPAG1, PPP1R7, TMEM167B, KCTD13, ZNF519,
CHR4-163342677, OSBPL6, UBQLNL, CHR12-133300642, CHR21-30511705, GPBP1L1, ADI1, PBK, CHR11-128900465, EGR1, ADPRS, NCAPD2, CHR9-111804767, NAA25, LTK, TMEM158, USP49, CHR15-58892434, UBE2D3, CHR4-184302858, PPP2R5C, CHRX-35645181, PRKAR2A, CHR17-65404062, QRICH2,
MYBL2, CHR1-222677077, AK097033, CEP43, PIGA, TUBGCP2, AP1AR, TYRO3, CHR20-34235352, OPN3, ZHX1-C8orf76, CHR17-62386050, RABIF, CHR18-47845478, ZNF773, TSPYL4, CHR13-46984692, PRKCSH, ZNF789, CHR2-20375670, CASK, ZNF48, DUSP5P1, CHR17-27715707, STK35,
WNK1, SFXN1, MRAS, FAM227A, ALDH5A1, CYP4F29P, CHR9-86607946, FBXO9, NDUFAF4, PARP3, SUPT20H, YWHAH, CHR4-113748760, RHNO1, C10orf62, TNPO1, AGFG1, ELP2, RDH13, H2BC9, ERCC6-PGBD3, RANBP10, OR1N1, EIF2D, TRAPPC6B,
SNAPIN, SNORA22, ARL14EP, E2F5, SNORD36A, MT1P3, GGA3, MYL12B, UBE2Q2, FAS, PEX13, CHR22-32233284, CHRX-134317234, CDK15, ZFP30, MGAT4A, LRRC39, IFT81, CHR16-11658523, ZNF329, CHR22-42961336, YIPF1, CD81, CACTIN-AS1, CHR2-29150924,
OTUD3, OCR1, IL36B, GABRR2, CHR8-67025247, CHR13-45910581, XPO4, RAB7A, SEC24B, TRIM16L, TXNDC9, CHR15-86716508, BC002643, PACRGL, RRN3P3, AY358211, KCTD21-AS1, CDCA5, USE1, SLC7A11, RAC3, CHR7-95960055, CHR21-42524956, ZMPSTE24, FAIM,
HEBP1, SNX29P1, SMURF1, UBE2A, CHR4-158122820, SAR1B, DNMBP, ZNF714, SMDT1, PODXL, ZNF717, CHR22-29587796, PRSS12, GTPBP10, UBE2G1, MRPL47, SUPT3H, GJA1, CRACR2A, TENT2, VCPKMT, HOXA7, TTI1, FAM20B, CHR7-28157838,
CHR9-140137233, LRRC58, SATB2-AS1, CHR9-105018992, ZNF254, CD164, ZNF33A, HAPSTR1, CSNK1G3, CHR17-49175634, RBMS1, BET1, SLC7A6OS, TLR9, CYB5R3, MAP2K7, C11orf24, NOMO3, CHR14-96790124, COA1, GTF2IRD1, CHR1-33129850, NUP214, MLH3, CARHSP1,
CEP55, LATS2, EIF3G, RAB2B, APBA3, TRAP1, CHR14-59261747, CHRX-118568783, LOC285074, HTR2A, MED29, CHRX-17376155, PCM1, ZNF154, CHR11-7910826, ZSCAN30, HLTF, UQCC2, FOXM1, ZNF577, CHR15-50514191, PCDHB4, RNU2-2, RPS10, CS,
RHOF, VPS53, CHR14-103255928, NR1D2, KIAA1654, CHR13-37372515, RYBP, CHR16-2181949, GTPBP1, CHR3-126959917, CHR1-197654870, ATP6V0C, MAPKAPK3, VDAC3, OR2T33, CLIC4, TSLIG1, ANKRD20A12P, CHR6-35619716, CEBPD, S1PR3, ASAP2, RPS25, ZIC2, KRTAP9-1,
FAM220A, DCBLD2, RRN3, PRPSAP2, NIN, RBP3, TUBB2A, PTGIS, NDUFV2, BRK1, PSPH, DOCK6, TMED8, MPC2, PROKR2, TMEM116, CCDC14, SPMIP11, ZNF585A, UBA2, FLACC1, MBTD1, ZNF626, TAF5L, CHR1-18839881,
ZNF460, CHRY-14108092, PANK3, GORASP2, AY461701, MFSD2A, ATCAY, CHR1-238655325, ESYT1, RPN2, CHRX-71597019, FIBIN, ATP8B1, DYNLL1, IDO2, TCTN3, CHR10-62445165, HS3ST3B1, COCH, CFAP44, CH25H, CSNK2B, SCYL1, CHR11-74557247, CRYZ,
IFT52, CEMP1, SRPK1, NMRAL2P, ANKRD18A, PPP1R10, CHR19-30520444, CHR2-206905569, CCDC66, HMGN1, CRISPLD2, RNF125, RPRD1A, TESK1, KMT2D, ZNF786, RRN3P1, PLD1, CHR5-134264081, MRPL34, CDK2, LMAN2L, CHST2, ARHGAP1, ELL3,
IL1B, SNRPB, CASZ1, POMGNT2, CHR1-243244561, POM121C, FHOD1, PAIP1, CHR12-8128954, PIK3C3, FAM86B1, CHR4-54131734, ZNF791, RRAS, HIP1, LOC389607, JPX, TBC1D14, LRRC37BP1, C6orf52, PFDN4, XPNPEP2, CHR10-19922732, GEMIN5, DFFB,
SMYD2, CHR14-104033882, EEF1G, MIF4GD, TCAIM, MRPL44, CHR15-55655843, ZNF510, CEP19, CCSAP, CHR14-73507621, MRPS14, PARPBP, ASCL2, CNGA3, ZNF695, ZFYVE9, LATS1, PTBP1, PDXDC2P, LTA, CTDP1, JADE3, NIPA2, DUSP19,
SLC1A3, SCGB1A1, PRDM15, CAMLG, TSEN54, TUBGCP3, SSBP3, PLEKHD1, ZBTB24, ABHD18, BC012881, ZNF501, ZNF33B, ZNRF3, CHR10-80127380, UBAP2, KIF11, SERTAD1, TMEM222, MIR181A2, SLC22A3, LIAS, EPHX1, GABARAPL3, C1QBP,
ZNF398, ADGRE2, CHR2-95566682, TRPM7, MTARC2, MICAL1, TPTEP1, SNORD44, CHR17-70815111, CHR3-129537874, LPAR5, EMILIN2, CHR10-61841610, HHLA1, PIGB, HMGB3P1, EXOSC10, PAICS, PSEN1, CHR17-47113811, SASS6, CHR13-30856006, SP3, H2BC6, PCDHB8,
SPAST, OXA1L, TMEM14B, ZMYM1, CHR5-172789243, PAQR3, CHR16-53368575, ADO, TCTN2, CHR2-214637102, TBC1D2B, VPS37A, TENT5A, H2AP, ZNF660, SLC10A6, PEA15, IL33R, CHR1-93954009, AF242772, SEC22C, HERPUD2, PRSS57, C1orf53, CHR12-128103992,
S77916, CITED2, LOC100129860, CHR3-106407625, TAF9B, CHR11-62583539, CDC45, SRGAP2, SYNPO2L, ABCA3, LINC01711, CHR10-104628276, AKT2, ISOC1, BTBD10, CHR10-120820623, KYNU, ICMT, TRIM16, NKAPD1, KPNA6, NCOR1, MAD2L2, H1-2, NAV3,
NCOA1, ZNF17, SLC35A5, CPAMD8, CHR9-138151275, MYPOP, ADRB2, FOXO3B, SLC2A13, DDX24, NDUFA2, CHR13-52168350, CENPV, PBX2, CAT, ETF1, FKBP14, GAL, QRICH1, VDR, CHR8-22292006, CHR12-51519168, LMF1, CBX2, MAP3K21,
MTO1, PAXBP1, CCNE2, FIRRM, INHBE, NSMCE1, OR2T3, PEX2, TRH, CCDC18, CHRX-20470427, ARMC2, RDH14, GJA9-MYCBP, ZDHHC16, CEBPG, NLE1, PRCC, TMEM150A, ASPM, CRNKL1, CHR11-85864373, SRL, CHR19-40845071, XIAP,
OGFRL1, POLR3B, ZNF98, CHR9-15776284, NOM1, ARHGAP21, RHOJ, NFATC2, BTBD6, IKBIP, RINT1, ARRDC1-AS1, AGAP4, CCDC85C, OR4D9, FZD5, ABHD4, CHRX-47211348, TPM1, HDHD5, PGBD5, C20orf96, MRPL39, THSD7A, NOL9,
PHAX, BFAR, CLEC2D, SLC16A7, MRPL43, CHR5-79661651, CHR14-68703255, DPH3P1, TUBG1, KTI12, ATG5, BIVM, CHR22-31701479, RNF170, CGA, IKBKG, RBBP9, CHM, C1orf216, PHYH, CHR7-44507977, CHR17-60114304, NEDD9, AF130051, EMD,
CHR12-107768606, H4C16, CCNA2, WDR62, CFAP144P1, CHR4-97824272, KDM1B, ANAPC10, RPL7L1, PLCD3, WDR33, MOSPD2, SDHD, TUBG2, LINC00898, CHR7-143151226, BC007357, CHR20-61968776, PRDX3, TICRR, CHR1-202884108, ARSB, IQSEC3, DHTKD1, CHR8-68011627,
C17orf75, PREPL, PACSIN2, KCNN4, CDC14A, CPPED1, CIMIP2C, CHR1-211381316, PDGFD, ZNF609, CHR14-52190927, PARP2, RELCH, TNFRSF11B, EMP1, PRPF3, SENP1, CHRX-131072983, CRTC3, CLCNKA, CHR9-69380442, CHR11-124078822, TULP4, ONECUT2, CYB5A,
CHR14-93863580, NUP43, KBTBD3, RELB, FUS, SET, PSG6, OR10W1, RALGAPA2, ETHE1, HIPK3, PRKD3, MT1IP, MACO1, MAPK14, STARD8, GOT2, MLLT3, LSM3, ZNF281, CHR1-149215300, TMEM184C, SEBOX, LOC643837, PRPF39,
CHR19-50070027, HOOK3, CHR5-158745176, NELFB, DYNC1LI1, PYY, CUL4A, MTSS2, CERS5, AF447879, PACSIN3, UBR7, RALGAPB, FTSJ1, GLT8D1, CHR4-132641698, KIF5B, POMT2, EML1, LOC100499484, KRT31, SLC25A19, CHR6-36705483, LOC100129534, CWC25,
CHR9-110237420, ANKRA2, CHRX-62061979, CUTA, RNF111, MAB21L4, RILPL2, ANKH, CNNM3, DNPH1, DIRC1, FABP3, PLEKHH1, CDC50A, CLBA1, ARSJ, ANXA8L1, ZNF182, ZNF639, SIPA1L3, ALOX15, LRRFIP2, GPR135, CHR2-9119127, SETD7,
AIRIM, KRTAP19-2, SNORD68, SIVA1, S100A10, PS1TP4, NSMF, CHR2-115177881, CPA6, CHR16-15244651, BACH1, CHR3-15474723, CNKSR2, MRPL41, YME1L1, CHR17-3020623, ADD2, PPRC1, PTEN, STGC3, ALCAM, DHX40, DCTN5, TRAIP, ITFG1,
LOC646813, CHR11-111903322, SACK1D, UQCC3, GMFB, CCNE1, ATP2A2, SLIRP, BC057844, CHR15-65522305, RBM15, ARMC10, OR52I1, EPB41L1, LOC280665, BEND3, CHR20-10006816, AK126749, GON4L, ABCC5, CHR4-156385052, PUS7L, STIL, TRAC, RPL23AP53,
CHR1-205321057, ZDHHC8, SHPK, POLQ, CKAP2, TERF2, PTENP1, CHR12-66739599, TAS2R31, PRNP, SLC38A6, JAZF1, RNF4, SLC22A4, SMCR8, SSB, CMTM3, LRRC69, CHR3-81558815, CHR3-53317319, EDEM2, TALDO1, CHR17-16041186, CHR20-52161262, BTAF1,
THAP7, OR51E2, CHR1-182913625, RMP64, H2BC20P, CFAP418, DPH6, SLC15A1, RBBP4, ZNF559-ZNF177, PRR11, CHR19-19946176, PPP1R15A, BDP1, CHR16-74647117, SLPI, CHR7-143271940, LEPROTL1, XK, CHR7-85010706, CHR1-179869699, CKAP2L, KLRA1P, TSACC, AY032661,
PROC, CNP, HMGN4, MKRN2, ANKRD36, MCM9, POMK, ZNF346, CHEK1, CCDC90B, CHR3-197621484, CHR15-102297183, USP31, RPL39L, MDN1, CHR9-42134324, ZNF558, VTRNA1-3, CDC73, SAMD10, FUBP1, CRNN, CHR1-238107030, H2BC8, FRG1BP,
MRPL4, NFE4, CHR18-55686293, CINP, INTS4P2, ZNF492, CHR20-43089924, CHR10-27078085, DCPH1, PDIA5, RBM27, HAUS6, MLXIPL, CHR4-1685256, ABCA11P, AKAP8L, MAPKAPK5-AS1, EBF3, PPAT, NT5DC1, POLR3C, CHRX-42033638, CDK16, SPRY4, UBE2I,
DNAL1, SF3B1, ACBD3, PTAR1, HSPE1, OGA, DPP7, CHR1-149606079, LPXN, ERCC4, RHEX, SCNM1, LARP1B, ZNF845, ALG13, ICAM2, UBTD2, PRKRIP1, BAGE, ZNF548, OR52L1, AF074983, ZFP69, CHML, NDRG3,
POU2AF2, CHR6-89424158, CHR1-33495177, CHR10-70263014, KRTAP24-1, RAB3IP, GRPEL2, CHR17-49580606, DRG2, DCP1B, SMIM19, KIAA1549, NMUR2, UBE2K, IFIT1B, ZC3HAV1, NUP153, MIR671, CHR1-11969983, DGKE, SNORA56, KLHL2, TERF1, NOG, WRNIP1,
SULT1A2, SEPTIN7, MT1B, CHR15-65577929, RBFA, CHR2-214477391, CHR19-12217431, NAA38, SUPT7L, PSMD5, RNASE2, AF234262, ZNF431, TRA2B, TBX15, ZNF227, CAPRIN2, MTERF1, SMAD2, DNAJC28, CHMP2A, DNAPTP3, CCDC26, RSPH10B2, GTF2H1,
NFE2L2, ZNF91, PHF10, CHR7-50503181, CHR9-26895899, ST3GAL6, TNFSF13B, IPO13, CHR12-50211262, LCT, CHR3-71876621, S100A7A, FAM161A, ARPP19, OR56B1, VPS26B, CHR1-144491605, CHR8-99475278, CHR15-70485683, JUN, C2orf66, H4C1, USP3, EZH1, TANC2,
SNX25, TBC1D25, SH3KBP1, CHR4-103655772, DXO, CIAO1, CHR6-42632006, SELENOT, ZC3H15, ZNF818P, KLHL7, DNTT, WASHC3, RRM1, RAD54B, SMG9, GTF2H2C_2, TP53BP2, MIR503HG, NR0B1, MTRFR, SAP130, MIOS, NHSL2, CHR6-43509977,
SEPTIN14P20, TET1, CHRX-30636295, PIP5K1P1, ECE1, PMP22, MPP7, CCPG1, WRAP53, RHOQ, PARP8, KBTBD8, SOX18, AHNAK, POGLUT1, NAAA, SLC38A9, DESI2, CCIN, FLJ43681, TREM1, CDC27, LRRC40, SNORA44, SNORD33,
POLB, DCP1A, TMEM109, C1orf174, PCOTH, NOC4L, SENP5, PRIM2, ZC3H14, SMIM7, E2F4, NBR2, TBC1D20, B4GALT6, CHR4-86021978, DNAJB5, RPF2, ZFP36L1, SMPD2, ZNF235, CDC42BPB, BIRC6, RAP1GDS1, CHR11-103279174, CHR3-196120683,
USP50, CHR5-180156723, CHR14-45743680, ZNF684, CHR1-12590475, RIC8B, ZNF143, PORCN, TAS2R8, CHR3-195929317, LINC00623, GABARAPL2, CHRX-36040162, HEXB, PPM1L, AGR2, RUNX2, MRPL53, ZNF146, HDAC2, MAPKAPK5, RIBC2, MAP3K4, AK001057, ARHGEF28,
ASXL3, LZTFL1, PLEKHG7, KRTAP10-3, CHR17-70660291, ACSL6, UBE2E4P, VAV2, TRIM36, VWA8, CCDC121, JARID2, CDV3, MCUR1, SUZ12P1, GATM, TRAPPC12, SHOC2, C1orf122, CHR9-5109421, CHR7-6097230, ABRAXAS1, RPAP1, CHR7-57261980, ZNF354A,
CHR12-76358780, SLC25A38, ENTR1, CHR3-87381282, GNA11, CHR16-16408068, CHR12-2966213, KIF15, CHR1-226681185, IFT140, POMGNT1, CHR7-140345926, CARMIL3, BCORP1, DPY19L2, SON, CHR17-80108618, LOC400927, CTBP1-DT, CHR6-155146413, CDCA8, CHR18-21868958, SYT11, BOD1, COMMD1,
CHAD, ZNF99, DCAF10, TUBGCP5, RARS1, CHR12-13612710, CYB5B, RRM2B, MYBL1, NEMP1, KRTAP21-2, PTDSS2, TOX4, STK38, GOLM1, EIF3K, SNIP1, AK091508, SLAIN2, CHR13-38936097, RNF24, LYZL1, ZFAND1, CHR8-28906121, CHR4-120288862,
RNF185, ZBTB26, RLIG1, SPNS2, THEM4, CHR1-74949033, EIF3I, CLPP, ATP5MC1, ZSCAN32, LINC01699, FOXR2, KDSR, CHR8-92607525, CHR13-36943662, DDIT4, SMA4, ATP4A, TTLL1, AKAP1, CHR2-74195331, NUDCD2, SRD5A1, CNTLN, SSR3,
RFLNB, ZNF117, MRPS27, SLED1, SYVN1, H2BC3, ANKRD50, SH3BGR, SLC28A3, ASIC1, CHR2-65061291, DEFB116, CHR4-184405338, TMTC3, CYP20A1, PTX3, ANGPT1, PSORS1C1, DHX16, CPLANE1, ARPC1B, ZC3H13, RLF, ELFN2, PLPP7,
PDE3A, CHR1-154232338, TSPAN2, MARS1, PRUNE1, ELOA, AFF1, SETX, LOC729603, DTWD1, CHR12-30459458, GPATCH1, USP53, CCL4L2, CLEC5A, FBXL4, CENPU, ZNF28, ZSWIM6, MIR153-2, TCHP, LOC100132147, SEC61A2, SNORA8, LRRC28,
CDK5RAP1, IFFO2, CHR6-111719456, CEP192, ZNF805, ATF4, CHR14-61247086, PIAS1, SLC15A4, DNMT3B, AP3M1, SNORD1A, PPP2R2D, CHR10-69918166, TMX2, STRAP, CHR9-37662046, WFDC10B, RYR2, MIR503, DCTN4, RBM12, MISO1, SH3BP5, CYP2A7P1,
FBRSL1, ZNF347, PADI1, CHR10-132303463, CAMKMT, RAPGEFL1, SSR2, CHR8-70835278, PLXND1, NOL8, PLK1, XXYLT1, CHR7-139909471, CHR1-150674448, DBT, KIAA1586, POU2F1, ABL2, TNIK, CHR1-245107518, BROX, NME8, PARP16, RAMAC, CHR1-147875028,
CHKA, CHR7-87253572, SLBP, GSK3A, TBC1D9, NF1, TSLIG3B, NFIA, CHR7-100913322, NDUFB8, KNL1, ELK4, DMAC1, LCE1C, RIMBP3B, BABAM2, GNB5, CHR6-1186853, CHR1-220999233, CHAT, PLEKHS1, HUNK, RBBP8, NDUFV3, EPDR1,
RFC3, CHR8-32872613, TIPRL, CHR17-58863663, CHR11-67130208, CDK8, GINS1, LRTM3, ACTA2-AS1, ZNF174, CHR3-126921303, MBNL2, PMS1, SLC25A43, PCSK5, SNHG12, LIN7C, U58658, PHB1, CHMP7, ASXL1, KRTAP20-4, NR1D1, OR7E24, ZNF175,
ZNF160, SLC35C1, ABITRAM, CHR11-125519811, THAP1, USF3, MIB1, SCMH1, ROCK1, FARP2, SLC36A2, LRRC37B, ZNF189, LINC02908, ATF7IP2, MBD5, ZBTB35, CHR18-19760179, GINS3, GABRA4, CHR8-9789332, CHR3-73291047, C8orf33, H3C1, TMEM200A,
PLK4, GRK1, L3HYPDH, CHR7-38375237, CHR16-2977734, ANXA6, TLCD3A, PFKP, LOC441956, FEM1C, R3HDM1, SCAF4, CMTM8, BC034024, CHR1-120905090, PHF3, USP12, AF090928, MRTO4, MFAP3, CHR4-94741414, RAB14, SLC20A1, CHR11-71815214, DCTN6,
LOC729176, MIR221, ASB6, ACOX3, ANKHD1-EIF4EBP3, CCZ1B, EIF4G2, TOMM22, OXR1, KCND1, SLC25A4, OLFM3, VIM, NDUFAF7, CASTOR2, PPIB, AQR, SNORA28, CHR8-31078401, PIGT, PLA2G12A, PLOD1, AK295122, APOBEC2, CHR20-37050422,
MMACHC, SNORA61, PRMT3, AF161364, KIRREL3, TTC38, SECISBP2, MTHFD2, EIF4ENIF1, EEA1, CHR3-10046928, MAT2A, H3C2, IL17RA, MTF1, PBX3, TGFBR1, TRIT1, SERPINB10, ORC3, KIF20B, C19orf53, ATP2B1, STRN3, CUL3,
POU5F1P4, BICD1, CHR17-58739798, PSD3, CHR6-162291207, CHR1-62282195, ARL17B, FNDC3B, ANKRD13B, CHR2-12164419, FAM107A, TSLIG2, FAM76B, RALYL, KRABD5, MIR632, AKAP5, CHR3-12556303, EME1, CHR10-52345403, SOBP, EHD4, LMBR1, CHR4-186337240, AB027122,
SPOCK2, DUSP12, MED1, LOC439938, TVP23C, TLE1, GFI1, CARD14, SNORA16A, LARP4, SNORD57, TAAR6, RO60, FOXJ2, YES1, SRSF8, IGKC, GCFC2, CHR5-72805952, FAM43A, MRRF, EEIG2, H2AB1, GCLM, SPRYD7,
SMC6, CHR1-40699524, AIMP1, GOLGA5, NKD2, LOC100134822, LRIG2, GSPT2, NSD1, CHR6-37800965, PRKX, ATF6, RNF212, CHRX-38167493, ATG2B, NCEH1, PSMD4, OR7E5P, CHR3-43271144, E2F8, SNORD24, REV1, CHR15-100222082, TRAF6, SNORA60,
CBLB, MAFA, ZNF214, DNAJB1, N4BP2L1, ATG4A, MIA3, MIR17HG, DICER1, CHR12-112002686, FASTKD4, C18ORF21, RAVER2, RHPN1-AS1, LYPD6B, HEY2, CHR14-77356858, MBD4, RIBC1, BTD, KIF2A, FBXO48, CHR6-13214451, PBLD, TTLL11,
BBS7, ARHGAP11B, CEP152, ETFRF1, ZNF597, WASHC2A, MSN, CLINT1, MDM4, CAMKV, FAM124A, KLF7, H2AC14, CHR9-20787054, C2CD5, TMEM53, LHFPL6, HSPBAP1, TJP2, OMA1, CHR12-890426, SMARCB1, DENND5B, ELOC, USP54,
HMGA2, C4orf50, FAM99A, TGFBR3, CHR17-19506727, PTRH2, TAS2R43, SPEN, PAXIP1, SLC7A5, PLXNA3, BAHCC1, NPHP3-ACAD11, CEP57, PI4KAP1, ORC5, SIAH1, GPR108, ALKBH1, MRPL49, AP3B1, HOXA4, SURF2, RP9P, KRT83
